Down-regulated Insoluble Proteins In Cerebral Cortex Of 12 Wk R6/2 Mice PXD004973
Mus musculus, Enrichr library HDSigDB Mouse 2021

Set type: gene signatures collected for Huntington's disease research
Resource: https://www.hdinhd.org/

Genes (937):
Aar2, Aass, Aatk, Abcb10, Abcb9, Abcf3, Acad11, Acad9, Acadsb, Acat2, Acot10, Acp1, Acsbg1, Acsl4, Acss1, Acss2, Actl6a, Actn2, Actr5, Actr8, Acvr1b, Adam11, Adam23, Afap1l2, Agfg2,
Ago3, Agpat5, Ahcyl2, Aifm1, Aig1, Ak2, Ak3, Akap12, Akap8l, Akt3, Aldh18a1, Aldh1b1, Aldh1l2, Aldh9a1, Alg10, Alg12, Alg5, Als2, Amot, Anapc5, Anapc7, Angel2, Ank2, Ankrd26, Anks1b,
Ano10, Ap3m1, Ap5z1, Apbb1, Apeh, Apmap, Aqr, Arfgap1, Arfgap3, Arhgap21, Arl3, Armcx1, Arpc1b, Arpc5l, Arpp21, Arrb2, Arsk, Ascc1, Ash1l, Asph, Atg101, Atic, Atl3, Atmin, Atp13a1,
Atp1a4, Atp2b2, Atp6v1b1, Atp6v1f, Atp6v1g1, Atp6v1g2, Atr, Aven, B4gat1, Bag3, Bcam, Bcl11a, Bfar, Bicd1, Bola2, Bpnt1, Bri3bp, Btbd17, C1qbp, Cacna1g, Camk1, Camk1d, Camsap2, Cand2, Casp8ap2,
Cavin2, Cbln1, Cbln2, Cbln3, Cbr3, Cbx8, Ccdc167, Ccdc86, Ccnl2, Cdc16, Cdc50a, Cdh13, Cdh20, Cdyl, Cdyl2, Celf2, Celsr2, Cep57, Cep68, Cep78, Cers1, Cfap410, Chd9, Chmp7, Chn1,
Chordc1, Chpt1, Chrm3, Cisd2, Ciz1, Clcn2, Clcn3, Clic1, Clic4, Cln8, Clpx, Clvs1, Clybl, Cmc2, Cmip, Cmtm3, Cmtm5, Cndp2, Cnih4, Cnn2, Cnn3, Cnot9, Cntn4, Coch, Cog1,
Commd10, Copg1, Cops7a, Cops8, Coq3, Coq8a, Coro7, Cpped1, Cpq, Cpsf3, Cpsf4, Crtc1, Crtc2, Csnk1g2, Cstf2t, Ctc1, Ctdspl2, Ctsz, Cwc25, Cyb5b, Cyb5r1, Cyth1, Czib, Dach1, Dach2,
Dap3, Dbr1, Dcaf1, Dcaf8, Dcbld2, Dcp2, Dcps, Dctn2, Dctn5, Dcxr, Ddah2, Ddo, Ddx39a, Dennd6b, Derl1, Dgat1, Dhx36, Dimt1, Dipk1b, Dis3l2, Dmap1, Dmrt1, Dnai1, Dnaja2, Dnaja3,
Dnajb1, Dnajb4, Dnajc7, Dnajc9, Dnpep, Dpp3, Dpp6, Dpp7, Dpy30, Dstn, Dusp10, Dusp28, Dyrk1a, Dyrk1b, Dysf, Ears2, Ebf1, Ebf2, Ebf3, Eci3, Ecsit, Edf1, Eed, Eefsec, Egflam,
Ehd1, Ehd2, Ehhadh, Ehmt2, Eif3f, Eif3g, Eif3i, Eif3m, Eif4e2, Eif4g3, Eif4h, Elf2, Elfn1, Elmo1, Elovl7, Elp2, Elp4, Emc1, Emc6, Emc7, Eml3, Epb41l1, Ephx1, Epm2aip1, Eps8l2,
Erc1, Eri3, Erlin1, Erp44, Esd, Ethe1, Etnppl, Exd2, Exoc4, Exoc6, Exog, Exosc2, Exosc9, Fads1, Fads3, Fads6, Fam110a, Fam114a2, Fam241b, Fam98a, Fastkd2, Fbxl15, Fbxl3, Fbxo3, Fbxo7,
Fcsk, Fibp, Fip1l1, Fkbp11, Fkbp15, Fkbp3, Flad1, Fmc1, Foxo1, Frmd8, Frs2, Fxyd1, G6pc3, Gab1, Gab2, Gabbr1, Galk1, Garem1, Gbe1, Gbf1, Gda, Gdpd1, Ggh, Ggnbp2, Gigyf1,
Gipc1, Gjc3, Gkap1, Glg1, Glo1, Glod4, Glrx, Glrx3, Gltp, Gnal, Gnpda1, Gnpda2, Gnpnat1, Gns, Golga1, Golga7, Golph3, Gpaa1, Gpatch4, Gpc1, Gpcpd1, Gpn2, Gpr37, Gpr37l1, Gpr88,
Gprc5b, Gpsm2, Gpt2, Gramd1a, Grb14, Gria3, Gria4, Grpel1, Gstt1, Gstz1, Gtf2e2, Gtf3c3, Gtf3c4, Gtpbp10, Gtpbp8, Guf1, H2bc12, Hacd2, Hacl2, Hapln1, Hdac5, Hdac6, Hdac9, Hddc3, Heatr3,
Hectd1, Hibch, Hint2, Hnrnpdl, Hnrnpf, Hspa12b, Hspa14, Hspbp1, Htra2, Hyls1, Hyou1, Iars2, Ift122, Igbp1, Igsf21, Inpp5e, Ints13, Ints5, Ints6, Ints7, Ipo13, Ipo4, Ipo8, Iqgap1, Irf2bp1,
Irgq, Ist1, Jade3, Jak2, Jmjd6, Kank3, Kcnip3, Kcnt1, Keap1, Kif1b, Klc4, Klf13, Klhl22, Knop1, Krt17, Krt23, Krt33a, Krt75, Krt84, Krt85, Kyat3, L2hgdh, Lamtor1, Lamtor2, Lancl3,
Lcp1, Ldb3, Lemd3, Lgals8, Lgalsl2, Lgi2, Lgi4, Lmod1, Lrch3, Lrch4, Lrrc40, Lrrc41, Lrsam1, Lrwd1, Lsm4, Ltv1, Lysmd1, Macir, Mad1l1, Maged2, Magi2, Manba, Map1a, Mapk10, Mapk8,
Mapk8ip1, Mapk8ip2, Marchf7, Marf1, Mat2b, Mbd2, Mbd3, Mbnl1, Mccc1, Mccc2, Me2, Me3, Mecom, Mecr, Med12l, Med16, Med19, Med23, Med31, Mepe, Metap1, Mfn1, Mgst3, Mlf1, Mlip,
Mllt1, Mmel1, Mmgt1, Mob4, Mobp, Mogs, Mon1a, Mpdu1, Mrc2, Mrpl1, Mrpl11, Mrpl14, Mrpl15, Mrpl20, Mrpl28, Mrpl3, Mrpl37, Mrpl45, Mrps2, Mrps33, Mrps9, Mrto4, Msantd4, Msl3, Msra,
mt-Co3, Mta1, Mtm1, Mtmr1, Mtmr2, Mtmr7, Mtmr9, Mtpap, Mvb12a, Mvp, Myg1, Mylk, Myo9b, Nacc2, Nae1, Naf1, Naga, Nampt, Napa, Napg, Naprt, Nasp, Nat14, Naxd, Naxe,
Ncbp2, Nceh1, Nck1, Nckap1l, Ndfip2, Ndufa7, Ndufaf3, Ndufb10, Ndufb8, Ndufb9, Necab2, Nek7, Nfs1, Ngly1, Nme3, Nmnat1, Noc4l, Nol4, Nol4l, Nol6, Nol7, Nop9, Nos1, Nos1ap, Nostrin,
Nova1, Npc2, Nrf1, Nrip3, Nsdhl, Nubp2, Nudt12, Nudt16, Nudt3, Nufip1, Nup155, Nup160, Nup188, Nup210, Oga, Omp, Orc5, Ormdl1, Ormdl2, Ormdl3, Osbpl11, Oscp1, Osgep, Oxnad1, P2ry12,
Pabpn1, Paics, Pank2, Panx2, Paqr4, Pard3b, Parn, Pars2, Parva, Patj, Pcca, Pccb, Pcmtd2, Pcnx3, Pdcd11, Pdcd6ip, Pdcd7, Pde1c, Pdf, Pdia6, Pdk2, Pdk4, Pdlim5, Pdlim7, Pdpk1,
Pdpr, Pdzd4, Pex14, Pex2, Pex6, Pfdn5, Pfkp, Pfn3, Pgls, Pgm3, Pgp, Phax, Phc3, Phf1, Phf10, Phf20, Phlda3, Pi4kb, Pigb, Pikfyve, Pin1rt1, Pin4, Pip4k2a, Pip4p1, Pkn2,
Pla2g15, Plbd2, Plcd3, Plekhh3, Plgrkt, Pllp, Plp2, Plpbp, Plpp6, Plpp7, Plppr2, Plscr1, Plxdc2, Plxnc1, Pnkp, Pno1, Ppil3, Ppm1d, Ppp1r13b, Ppp1r14c, Ppp1r17, Ppp1r2, Ppp6c, Ppp6r3, Pptc7,
Ppwd1, Prcp, Preb, Prep, Prkar1a, Prkar1b, Prkcb, Prkd1, Prkd3, Prkra, Prmt3, Prodh, Proz, Prpf4, Prpf40a, Prr14, Psma1, Psma4, Psma5, Psma6, Psma7, Psma8, Psmb3, Psmd13, Psmg3,
Ptbp3, Ptges2, Ptms, Ptpn4, Ptrh2, Pus7, Rab13, Rab21, Rab26, Rab27b, Rab30, Rab34, Rab3a, Rab3b, Rab43, Rab4b, Rabggta, Rabl3, Ranbp17, Ranbp6, Rapgef5, Rasal1, Rasgrp1, Rasgrp2, Rb1cc1,
Rbfox1, Rbfox2, Rbm22, Rbm39, Rbm7, Rbmx, Rbmxl1, Rcor1, Reln, Retreg2, Rgma, Rgs6, Rhbdd1, Rhot1, Rif1, Riok3, Rmc1, Rmdn1, Rnase4, Rnf112, Rnf121, Rnf126, Rnf14, Rpap1, Rpf2,
Rph3a, Rpl7l1, Rprd1b, Rps21, Rps27l, Rps6ka2, Rps6ka4, Rps9, Rpusd4, Rragc, Rsl24d1, Rsrc1, Rtca, Rtn1, Rusc1, Sae1, Samhd1, Sar1a, Sar1b, Sbk1, Scamp4, Scn8a, Sec13, Sec22a, Sec61a2,
Sec61b, Selenbp1, Selenoi, Sema7a, Septin3, Septin8, Serinc1, Sestd1, Setd1b, Sez6l2, Sf3b3, Sfr1, Sgpp1, Sh3bgrl, Sh3bp4, Sh3rf2, Sh3rf3, Shisa4, Shkbp1, Sik3, Sipa1l3, Slc12a6, Slc12a7, Slc12a9, Slc22a4,
Slc25a11, Slc25a13, Slc25a14, Slc25a15, Slc25a20, Slc25a32, Slc25a44, Slc25a46, Slc26a6, Slc30a6, Slc35b2, Slc35d1, Slc43a2, Slc6a5, Slc7a11, Slc7a14, Slc7a5, Slit3, Smarcb1, Smarcd2, Smg8, Smtn, Snapc1, Snrnp40, Sntb2,
Snu13, Snx1, Snx19, Snx33, Snx4, Snx5, Sorbs3, Sowaha, Sp110, Sp9, Spaca9, Sparc, Spast, Spcs1, Spcs3, Sphk2, Spns1, Spp2, Spry2, Spryd7, Sqor, Ssr3, Ssr4, Stard3nl, Steap2,
Stk11, Stk31, Stk32a, Strap, Strip2, Stub1, Stx18, Stx6, Suclg2, Sugt1, Sumo3, Sv2c, Sympk, Synj2, Syt10, Syt6, Tab3, Taf8, Tagln2, Tars2, Tasor, Tbc1d23, Tbcb, Tbk1, Tbl2,
Tbrg4, Tceal1, Tcp11l1, Tenm1, Tenm2, Tenm3, Tfg, Tgs1, Them4, Thnsl1, Thoc1, Thumpd1, Timcc, Timm17b, Timm23, Timmdc1, Tm9sf4, Tmed10, Tmeff2, Tmem120a, Tmem126b, Tmem135, Tmem143, Tmem14c, Tmem198,
Tmem266, Tmem38b, Tmpo, Tmsb10, Tnks, Tnpo1, Tnpo2, Tomm20, Tomm6, Tomm7, Top3b, Topors, Tor1a, Tpm3, Tppp3, Tram1l1, Trappc12, Trim32, Trim33, Tro, Trpc4ap, Tsc1, Tsfm, Tsn, Tsnax,
Tspyl4, Ttc8, Ttc9b, Ttf1, Ttll12, Tuba8, Tubb6, Tubgcp4, Tut1, Twf2, Txndc17, Txndc9, Txnl1, Tyk2, Uap1l1, Uba2, Ube2r2, Ube3b, Ube4b, Ubl7, Ubxn1, Ulk2, Unk, Upf1, Uqcc1,
Uqcrb, Uqcrq, Urb1, Use1, Usp21, Usp3, Utp3, Utp6, Uvrag, Vapa, Vav3, Vps29, Vps33a, Vps4a, Vps52, Vrk1, Vsig8, Vwa7, Wdfy3, Wdr3, Wdr45b, Wdr46, Wdr6, Xpo4, Xpo6,
Xpot, Xxylt1, Yipf4, Zbtb18, Zc3h8, Zcchc17, Zcchc8, Zdhhc13, Zeb2, Zfpm2, Zfyve21, Zyx
